Gene set: A549 WHI-P154 10NM 24H
Species: Homo sapiens
Database: Enrichr library Sciplex Drug Perturbation Signatures 2025
Set type: genes differentially expressed after treatment with a drug or compound
Resource: https://jaspar.elixir.no/

Up-regulated or higher (500):
AARS1, ABCC2, ABI2, ABR, ABTB3, ACACA, ACOD1, ACSL3, ACTG1, ACTN4, AGFG1, AGR2, AKR1B10, AKR1C2, AKR1C3, ALDH3A1, ALKBH5, ANAPC7, ANKMY1, ANKRD11, ANLN, ANO6, AP2A2, AP2B1, AP4E1,
ARGLU1, ARHGAP11A, ARHGAP11B, ARHGAP21, ARHGEF3, ARID1B, ARL4C, ARMH3, ARPP19, ARRB2, ASCC1, ASPM, ATAD1, ATF7IP2, ATP11C, ATP2A2, ATP5F1D, ATP5MC2, ATP6V0B, ATXN2, B4GALT5, BASP1, BAZ2B, BCAP31, BCAS1,
BCL3, BDP1, BORCS5, BRCA1, BRIP1, BSG, BTG1, CACNA2D1, CACUL1, CADM2, CALM1, CALM2, CALR, CAMK2D, CCAR1, CCDC88A, CCND1, CCT3, CCT8, CD151, CD99L2, CDC42EP4, CDK12, CDK6, CDYL,
CEACAM6, CEMIP, CENPB, CENPF, CENPP, CHD1, CHD3, CHD8, CHD9, CHORDC1, CKAP5, CLIC1, CLU, CNOT10, COLGALT1, COX8A, CPEB2, CPEB3, CPPED1, CPSF1, CPSF2, CPT1A, CSE1L, CSPP1, CTDSPL,
CTPS1, CTSL, CTSS, CUL5, CWC27, DCAF7, DCDC2, DDX56, DENND5B, DEPDC1B, DHDDS, DIAPH1, DIAPH3, DIPK1A, DNA2, DNAJA1, DNAJC7, DNMBP, DPP8, DPY19L3, DRAP1, DTD1, DUS2, EARS2, EEF1A1,
EFTUD2, EGLN1, EIF3E, EIF3H, EIF4E2, EIF4G1, EIF5AL1, EIF5B, ELF2, ELOF1, EMSY, ENO1, EPHX1, ERC2, ERI3, EXOC4, FADS2, FAF1, FAM13A, FANCC, FANCI, FANCL, FAT1, FBLN1, FGG,
FNDC3B, FOXRED2, FTH1, FTL, FTO, FUS, FXR1, G2E3, GAPDH, GCLM, GIGYF2, GINS1, GLIS3, GNB1, GOLIM4, GPAT3, GPR157, GRID1, GSTP1, GTF2IRD1, GTF3C2, GTPBP4, HDAC7, HECW1, HELLS,
HMGB1, HNRNPD, HNRNPR, HNRNPU, HNRNPUL1, HSP90AA1, HSP90B1, HSPA5, HSPA8, HSPD1, HSPH1, HUWE1, IFNGR1, IGF1R, IGF2BP3, IMMT, IQGAP1, IRS2, ITFG1, ITGB1, JKAMP, KDELR1, KDM5C, KIF18B, KIF4A,
KPNA2, KPNB1, KRIT1, KRR1, KRT7, KRT8, KRT81, KRT86, LAMA5, LAMP2, LANCL1, LARGE1, LARP1, LARS1, LBR, LDLR, LGR4, LMNA, LMNB1, LMO7, LRIF1, LRIG1, LRIG3, LRP5, LRPPRC,
LY6E, LYST, MACF1, MACROD1, MAP3K14, MARCKS, MBNL1, MBOAT7, MCFD2, MCM3AP, MED13, MED13L, MED27, MEGF9, MEIS2, MGST1, MICU1, MIS18BP1, MKI67, MLLT10, MLLT3, MORF4L2, MPG, MPHOSPH8, MPHOSPH9,
MRPL24, MRPL4, MRPL41, MTREX, MUSK, MYADM, MYO19, MYO9A, MYO9B, NBEAL1, NCAPD2, NCOR1, NCOR2, NDFIP1, NDUFA10, NDUFS1, NDUFV3, NFATC3, NFE2L2, NLN, NOTCH2, NR3C1, NR6A1, NSD2, NSRP1,
NUCKS1, NUDCD1, NUMA1, NUMB, ORC5, ORC6, OSBPL8, P3H2, PABPC1, PALLD, PAPOLA, PARK7, PARN, PARVB, PBK, PBRM1, PBX1, PCBD1, PCM1, PCSK6, PCYOX1, PDCD11, PDE7A, PDE8A, PDIA6,
PDLIM5, PDSS2, PFN1, PHB1, PHF20, PHF6, PHGDH, PIAS1, PICALM, PIGL, PKM, PLCE1, PLIN4, PNN, PNPT1, POM121, PPIP5K2, PPP1R21, PRCC, PRDX1, PRKCA, PRKDC, PRMT3, PRPF40A, PRR12,
PRRC2B, PRRC2C, PSIP1, PSMA1, PSMA7, PSMD11, PTBP1, PTBP3, PTEN, PTGES3, PTGS2, PTMA, PTPRG, PUM1, PUM2, QPCT, QSOX2, R3HCC1L, R3HDM2, RACK1, RAD9A, RAI1, RALGPS2, RALY, RBBP6,
RBBP7, RBM25, RBM47, RCN1, RDX, RECQL, RHOBTB1, RLF, RNF111, RNF24, RPGRIP1L, RPL13A, RPL15, RPL27, RPL3, RPL31, RPL35A, RPL38, RPL39, RPL5, RPL8, RPN2, RPRD1A, RPS15, RPS16,
RPS17, RPS2, RPS25, RPS4X, RPS6KA3, RPS9, RRBP1, RRP1B, RSF1, RSPO3, RSU1, S100A6, SAFB, SCAF11, SCARB2, SCD, SCGB2B2, SEC31A, SEC61A1, SELENOI, SEMA4G, SEPTIN11, SET, SETBP1, SETD2,
SETD3, SF3B3, SFMBT2, SFXN4, SIGMAR1, SIVA1, SLC11A2, SLC12A2, SLC1A5, SLC45A4, SLTM, SMC3, SMC5, SMCHD1, SMOX, SNX13, SPATS2L, SPTBN1, SRGAP2, SRRM2, SRSF11, SSR2, STK4, STT3B, SUCLG2,
SWAP70, SYNE2, SYT17, TAC4, TAGLN2, TASOR2, TBC1D31, TBC1D5, TBCD, TBX18, TCP1, TESC, TET2, TICRR, TJP1, TLN1, TM4SF20, TMED9, TMEM131, TMEM267, TMEM41B, TMEM87A, TNKS2, TNPO3, TPGS2,
TPR, TRAPPC12, TRIM16, TRIR, TSC22D1, TTC27, TTC28, TTC39C, TXNDC9, U2AF2, UBA2, UBB, UBC, UBE2L3, UBE3C, UBE3D, UBL4A, UBP1, UGGT1, UGGT2, ULK4, UNC13B, UNC45A, UQCC1, UTP14C,
UTP20, VAV2, VGLL4, VKORC1L1, VTA1, WDFY3, WNK1, XPO1, XRCC2, XRCC5, YAP1, ZBTB11, ZC3H14, ZC3H4, ZC3HAV1, ZDHHC20, ZER1, ZFHX3, ZNF106, ZNF148, ZNF480, ZNF562, ZNF644, ZSCAN5A, ZZEF1

Down-regulated or lower (499):
RPS8 DOCK8 PAPPA RABEP1 FOXP1 ABCB7 TRIO SLC38A1 SMAD2 NR1D2 TMOD3 ITGA6 THSD4 EPS8 DNAJC3 SKIC3 ZBTB7A TXNRD1 BPTF MGAT5 LPP PLD3 BRD7 N4BP2L2 SMG1
ACAD10 TRIP12 PLPP1 LAMB1 ZNF292 SESTD1 MBTD1 FBXW8 UBE2D3 TPX2 TMPRSS4 WWTR1 KIF13B TRERF1 MUC5AC BAIAP2L1 FRMD3 BUD23 LGALS12 SHANK2 CAPRIN2 NSMCE1 ZNF496 SMIM29 RHPN2
SND1 ATP1B3 ABCC4 WDR72 SPAG9 CAPZB LRRC58 DNAAF9 UBR5 KIFC3 EZR GMDS SFXN1 GCNT3 NRAS HSP90AB1 NIN SEZ6L2 CNTN1 TOM1L1 PLXNA2 PARD3B RPLP0 RPL28 AKAP12
TMEM248 TRAM1 ACER3 ACTR3 IPO7 PSMC4 GALNT10 ELF3 HIPK3 KYNU C2CD5 BAZ2A AKT3 RRN3 CTNND1 BMPR1B HNRNPC ANXA2 TRPC1 ZCCHC7 ARID4B WASHC4 RBMS2 BCL2L1 WWOX
ERC1 DOCK9 S100A4 GSR ANTXR1 PLD5 PIGB FBXO22 FA2H TAF2 PRICKLE2 XPNPEP3 DOCK1 NBEA PPP5C RAB11FIP2 RBM3 PDE4D NCKAP5 BMPR2 SSH2 PCNX2 NFIA GPX2 KDM6A
COL4A5 STAT5B OPHN1 ZNF398 ST3GAL2 YARS1 STK39 ATP9A GPRC5A BIRC6 AKR1C1 CALD1 ZNF260 KANK1 ALDH3B1 THSD7A APP REST TBK1 SLC25A37 FOSL1 ANXA4 CNTNAP3B TMC7 VPS29
NCEH1 CCNI ZBTB20 NRG1 P3H4 ACBD3 GINM1 DHX34 PPP2R5E SMYD3 FRMD4A RNASE3 HM13 NEK7 ZFX BCAS3 PTGR1 RAPH1 PSMC6 SERPINA2 GGA1 RBMX DIS3L2 RPL23 FEZ2
VPS13B CNPY2 ERMP1 GATAD2B NFAT5 ST6GAL2 RRAS2 UBE2N MKLN1 KLF13 ALG8 MAPK10 UGDH CSNK1A1 SNAP25 TSG101 MRPL13 AHNAK2 ZNF609 FANCA CMIP YAF2 RBFOX2 SQSTM1 RASAL2
NCOA3 FCGBP VPS8 FKBP15 SLC7A5 GFPT1 CEP170 CNKSR3 PRKAR2A RREB1 SOCS6 TTC19 TNPO1 INTS10 LTBR ANKRD17 MYO10 CLTC ARHGEF28 ZNFX1 WIPF2 MUC5B WDR44 FNBP4 TACC2
FBXO11 RPL19 SOS1 PMEPA1 OXSR1 ZNF638 SEPTIN9 RPL12 IMPDH1 CACNA1D SLC39A14 RERE BABAM2 SYT1 INVS RABGAP1 EML4 R3HDM1 BCAT2 CYCS KLF3 NUP42 PHF21A EIF4G3 LATS2
VWA8 AQR GLCE PAFAH1B1 GRAMD1A NEDD4L POLR1A AAK1 PSME3IP1 WDR20 LRP11 ACTR2 WDR73 IPO9 ASPH GOLM1 CTBP2 POLE DENND4C UTRN GNPTAB UACA DCAKD HRNR MAVS
LRCH3 RPS6 PTPN12 VEZT CYP24A1 TMX2 CLASRP STAT3 CHST11 TUT4 TOGARAM1 SUPT6H XPR1 LHFPL2 SETD7 SNX4 PLEKHA7 NEDD4 TRIM24 ARIH1 MFHAS1 CEP290 TAOK3 RPS24 WAC
PEAK1 SLC41A2 THADA RHOBTB3 ELMO1 LPCAT3 LIMCH1 ANKRD23 YME1L1 CDR2 RAB11FIP3 ITGB4 KIAA0232 LUC7L LIN9 SERINC5 ANO10 STOX2 ENAH ACYP2 RASA2 FBXL17 IP6K2 PRKD2 RORA
AHCY TPD52L1 CRTC3 UBE2R2 DMXL2 AUTS2 DDX46 PTPRM SPTLC2 GCNT2 RAP1B SPECC1 EPB41L4A EHBP1 ETF1 ATRX DENND1A SDCCAG8 RAB10 FBXW7 RFX7 FCHSD2 MMAB NINL CRIM1
KTN1 NSMAF RPS19 ZSWIM6 ASCC3 FRMD5 MRPS18B HIP1 GPCPD1 NUAK1 PHACTR4 ABCC3 EFNA5 PPARG TACC1 SEC23A EXOC2 RPH3AL TUT7 PARP6 BICD1 PARD3 NQO1 HDAC8 CDK13
CALCOCO2 PPP3CA MDM2 VAPA PLEC SERPINE1 TM9SF4 CCT4 LNPEP SNRNP200 RBPMS PTPRK FAM222B MACROD2 FBXL20 IFT88 GON4L RALGAPA1 TNS3 NUDC AUH SERPINB6 LTBP1 LRRC28 PDPR
SHTN1 CUX1 MAP4K3 MDN1 USP47 PHLPP1 EDEM2 ARHGAP12 TRPC4AP NUFIP2 PCDH9 EVI5 SNX25 ENOSF1 BICC1 LLGL2 CAMKMT PDIA4 BICDL1 SMURF1 HIBADH NRSN2 NACC1 GPR135 ANK3
TRPM7 TET1 RAP1GAP2 APTX TSPAN14 CAVIN1 TANC2 PACS1 PTP4A2 JUP FN1 PCED1B ABCC1 RAB1A STK35 SRGAP1 PPP1R13B PIR SMAD6 SBNO1 DAPK1 RALA SPNS1 MTCL2 POC1B
MZT2A TNIP1 TNFAIP8 TRAPPC9 FBXO21 QRICH1 MAP3K5 ZNF207 XRN2 MAP3K2 PDXDC1 LAPTM4B TOP2B MAP4K4 SLC23A1 QSER1 ARHGAP5 ATXN1 IL18 DENND4A ZNRF3 SEC11A ZNF518A PIK3CB METTL15
TPM4 CLIP2 ASAP1 DOCK4 SLC22A3 MCU TM4SF4 PATJ FIS1 ITGA3 PSEN1 AHNAK FGD6 ARHGEF11 TM9SF3 SAFB2 MYOF TBC1D8 LRP6 RICTOR IMMP2L WWC1 AGAP1 HERC1
